Organism: Homo sapiens
Source: Enrichr library LINCS L1000 Chem Pert
Set type: genes differentially expressed after treatment with a drug or compound
Resource: https://clue.io/

Up-regulated or higher (41):
- FKBP14 (FKBP prolyl isomerase 14)
- MPZL1 (myelin protein zero like 1)
- KDM4A (lysine demethylase 4A)
- IQSEC3 (IQ motif and Sec7 domain ArfGEF 3)
- FSD1 (fibronectin type III and SPRY domain containing 1)
- DYNLT3 (dynein light chain Tctex-type 3)
- COPS7B (COP9 signalosome subunit 7B)
- WASHC3 (WASH complex subunit 3)
- CXCR5 (C-X-C motif chemokine receptor 5)
- ATP2C1 (ATPase secretory pathway Ca2+ transporting 1)
- ZNF493 (zinc finger protein 493)
- KLHL9 (kelch like family member 9)
- CHAC1 (ChaC glutathione specific gamma-glutamylcyclotransferase 1)
- GCLC (glutamate-cysteine ligase catalytic subunit)
- KAT8 (lysine acetyltransferase 8)
- CCND2 (cyclin D2)
- IMPG1 (interphotoreceptor matrix proteoglycan 1)
- MYCBP (MYC binding protein)
- XK (X-linked Kx blood group antigen, Kell and VPS13A binding protein)
- RBKS (ribokinase)
- ALDH7A1 (aldehyde dehydrogenase 7 family member A1)
- CTSE (cathepsin E)
- MTHFD2 (methylenetetrahydrofolate dehydrogenase (NADP+ dependent) 2, methenyltetrahydrofolate cyclohydrolase)
- TXNRD1 (thioredoxin reductase 1)
- GATA2 (GATA binding protein 2)
- CPSF4 (cleavage and polyadenylation specific factor 4)
- CDH3 (cadherin 3)
- WASHC4 (WASH complex subunit 4)
- PSORS1C2 (psoriasis susceptibility 1 candidate 2)
- KCNMA1 (potassium calcium-activated channel subfamily M alpha 1)
- KCND3 (potassium voltage-gated channel subfamily D member 3)
- KRIT1 (KRIT1 ankyrin repeat containing)
- PTPN21 (protein tyrosine phosphatase non-receptor type 21)
- PRPF18 (pre-mRNA processing factor 18)
- TJAP1 (tight junction associated protein 1)
- MSX1 (msh homeobox 1)
- SGF29 (SAGA complex associated factor 29)
- EI24 (EI24 autophagy associated transmembrane protein)
- UBR7 (ubiquitin protein ligase E3 component n-recognin 7)
- ATP1B1 (ATPase Na+/K+ transporting subunit beta 1)
- CERK (ceramide kinase)

Down-regulated or lower (18):
ABCC3 ACACB ARHGAP25 ARPC4 ASGR2 CASP1 CD2BP2 CD69 CEACAM5 CENPM CIB2 DNAJC9 ESRRA HSBP1 IGFBP2 PUM2 SDHB WDR26

Gene set: CPC009 PC3 6H-etodolac-10.0
